Organism: Homo sapiens
Source: Enrichr library LINCS L1000 Chem Pert
Set type: genes differentially expressed after treatment with a drug or compound
Resource: https://clue.io/

Up-regulated or higher (39):
ACTB, ACSF2, PRDX3, ATRAID, GRID2, ZWILCH, SLC27A3, MSX1, NR0B2, C2CD2L, HNRNPH2, LEPR, ASAP2, IGFALS, NOTCH2, TAFAZZIN, CYBB, BABAM2, AAK1, PCCB, ZNF821, SLC35A3, NEMP1, NPDC1, LAMA1,
COPZ1, ZKSCAN4, CSF2RA, GRM4, IL22RA1, MTCL1, PTMA, RRAGA, CEP72, LOX, H2BC8, DOCK6, PATJ, COL4A3

Down-regulated or lower (87):
ADAMTS7, CALU, CHRNA5, DECR1, ADH5, ZNF586, SESN1, TMEM97, USP6NL, AMDHD2, CD6, FN1, FBXL12, DHX34, CCDC40, CAB39, GOSR2, PPAT, CD84, GUCA1A, EDNRB, ATP2B2, CD180, CEP85, CNTNAP1,
ZNF148, BBS7, KIF14, CCR9, BTG3, HLA-C, UFM1, HELZ, EGFR, KRT8P12, BASP1, CACNB1, CASP3, ATP5MJ, CHD4, USP14, CACNA1I, FCGBP, CCNT2, MELK, ICAM3, HAND2, MOG, FPR3, ARID5B,
HFE, C6orf62, JMJD6, TNFRSF4, ZSCAN12, P2RY13, IGHM, IPO13, CCND3, FUT7, GJB1, CYP27B1, CENPC, HEMK1, LIPA, SPAG7, HDGFL3, CASP10, CSF3R, PSMA7, EML3, CALY, ATG3, HSPH1, STUB1,
AKAP13, HIKESHI, ERAP1, ASMTL-AS1, CACNA2D1, CCDC33, ATP6V0E2, EIF6, SLC19A4P, PFKL, CCN2, CNOT4

Gene list: CPC005 MCF7 6H-quinacrine dihydrochloride dihydrate-10.0
